# TRIM33

Organism: Homo sapiens
Source: CM4AI KOLF21J CRISPRi Gene Perturbation Atlas, Harmonizome

Up-regulated genes (240):
FKBP5, OCM, SFRP5, PKP1, PCSK5, ADAM29, BTC, OR2A42, SPEF2, PCP2, SLC22A25, RAD51AP2, CCDC92, DMRTB1, MCRIP2, MPZL2, PTPRO, TCF21, PRELP, OR9H1, VPS8, C1orf87, GPR33, PRDM1, CLUL1,
SMN2, KCNH3, H3-5, ACOT1, TBPL2, USP15, TNFRSF10A, KDM4C, PHOX2A, CDSN, SLC7A4, P4HA1, SIRT7, GNA15, PTGDR2, H2AC13, IZUMO3, SH3TC1, FOXN4, ITPKA, BHMT2, ABO, EFCAB8, USP50, IRAG2,
SMIM36, NPFFR1, IL15RA, BAAT, MIXL1, SH2D7, IL33, SH2D1B, GREP1, ANK1, IL17B, USP26, IFT70B, TGM4, PNPLA1, RSPH1, EFNB1, KCND1, CLN6, IFIT1B, SCIMP, VXN, FAM153A, TIGD3, MCM6,
ZC2HC1B, C2orf72, FAM194C, KRABD1, NPFF, CCR6, AIFM3, SERTM1, TREH, EYA1, SLC5A8, ABI3BP, MCHR2, HAO2, CHAD, EPHB1, LTB4R2, PFN2, PPP1R3G, CA3, LY6K, DUSP29, MAMLD1, ASPA, CROCC2,
INO80, EMILIN3, PHYHIPL, MS4A15, FSTL3, PTGER2, GJB1, LOXL4, PGM5, RAP1B, CHRM4, C2CD4C, LRRC3, HMGB4, PLAAT1, CD80, TDRD6, HSD17B1, CIMIP4, SHANK3, BORA, GFI1B, ASGR2, CIMIP6, STRIT1,
CX3CL1, ANKEF1, DRC1, MYCBP2, CDNF, GARIN1A, SLC22A14, SPDYE21, P2RX7, CCDC70, PDCD1, GSDMA, CHRNA10, NWD2, HORMAD1, PANX3, CERS3, PADI1, CFAP100, CEP350, TEX19, SPAG16, PZP, ERFL, ZNF346,
WNT5A, ZSWIM4, SPINK14, CLIC5, LSMEM1, TEX38, TBX21, TAGAP, CCDC198, SULT1C3, RUSC2, HSPB8, LRRC3C, ABCA13, ASCL3, CHST7, HLA-DRB1, NME5, NRROS, RPA4, VSIG1, ITGBL1, SLC6A2, CLCNKA, ALDH8A1,
PRR22, SMCP, C8orf90, GSTA1, VSX2, CELA2B, SERPINB2, CLEC18A, GFRA3, TOMM20L, DUOX1, SLCO1C1, LRP8, HES2, GLUD2, TNN, CNGB1, SLCO2B1, TECTB, KIF12, APLN, OXGR1, RBM20, CKLF, COMMD10,
RASGRF1, TERB1, SPEF1, CHRND, OR2A25, ABCA4, NRGN, FNDC9, S100B, CHD2, ZNF148, PTCH2, B3GALNT2, INCENP, OPA1, MBNL1, EDN1, ABCC3, RNASE1, AIPL1, IL19, ASIC3, BGN, DLG5, RNF111,
MLN, COL6A1, ZPLD1, SPATA18, CD70, LAMB4, TMEM88, ANP32D, FCRL5, SVEP1, ZNF699, HIPK1, RGL4, PSD4, SP7
